Organism: Homo sapiens
Source: Harmonizome dataset GEO Signatures of Differentially Expressed Genes for Kinase Perturbations
Set type: kinase perturbation
Association: gene-kinase associations by differential expression of gene following perturbation of kinase
Measurement: gene expression by microarray

Increased expression (300):
PRSS35, CTSH, DPYSL3, PARM1, COP1, LTAP1, CFH, NRK, IGF2BP3, COL4A1, RNF145, PFN2, EID1, IGF1, PPM1L, BCHE, SERINC4, GPX3, RGS5, UBA2, FABP7, CTSS, SMOC1, PTGR3, FBLN5,
PCYOX1, DNER, SELENOW, SLC38A4, TSPAN3, NEGR1, SUMF1, FOXD1, TPP1, GMDS, ARGLU1, TMEM250, MGP, RAB31, ZIC1, SMIM14, ACYP2, TSHZ1, TCN2, AKT3, CADM1, NDFIP1, PLOD2, GYG1, POLR2B,
ATP6V1B2, GPC3, SVBP, SCAI, SERF2, LRP4, SH3BGRL, NAP1L4, ANKRD13A, TET2, CREG1, ISLR, WWP1, ANKH, NOTCH3, SCARB2, MPZL1, IGFBP2, TMEM176A, PLXDC2, LHFPL6, STYK1, ISCU, ITGA9, TBCEL,
RAB13, ARMCX3, IGFBP7, PNISR, F2R, COL4A2, TMEM50A, NANS, RAB11B, PHPT1, HOXB3, MAGED2, DMXL2, GATAD1, BORCS7, GLO1, TMEM87B, CMTM3, CHML, RAI14, CCNI, ENSA, SELENOP, SEMA3E, SLC36A4,
CKB, TUFT1, DNAJC5, SEMA3A, ATRAID, SORL1, TNIK, MMP2, UBE2I, ITGA1, TYROBP, SLC25A4, NREP, RBP1, COMMD8, TFPI, ARAF, PGM5, CAPN7, AKAP12, FNIP2, CTSD, PRPF39, MAGI2, RAP1A,
PDGFC, MATN2, PCDH7, DPP7, HOXB5, BMPER, HEXB, QPCT, DYNC1LI2, CST3, PKIA, KIF3A, DCXR, EXTL2, ATP6AP2, PHTF1, FSTL1, PLTP, MOB4, PLP1, SRP72, VDAC2, SLC35F5, PEG10, VAMP4,
MEX3A, HOXB2, IFI30, HNRNPU, AKAP5, PAX3, FKBP3, NEO1, SART3, GLUL, EVI5, PDCD4, CTHRC1, SRGAP2, GABARAP, WT1, TSPAN6, VNN1, HNRNPH3, PAPPA2, ABHD4, CDH11, ATP6AP1, SRI, SH3GLB1,
TTC3, HOXC6, ZDHHC2, MMP16, TMEM88, HSBP1, NRP1, ZNF22, TNMD, OGT, NOP10, GLIPR1, TRO, GINM1, BACE1, EIF2AK2, RAB29, EI24, TIMM29, NIBAN1, GPI, PDK4, MAP2K5, SERINC3, PLEKHA2,
KLHL13, GPX7, CAPRIN1, TNPO1, KCTD10, TP53INP1, TIMP2, KLHL7, LAMA2, AP3S1, RBBP7, GARRE1, PSMB6, HADH, FUCA1, BTBD10, MAOA, MEGF10, STX12, KLHL24, LNX2, TMEM192, ZMAT3, CPSF6, DEK,
MFAP5, TMEM176B, TACC1, STK39, ZNF608, SF3B1, PERP, GABARAPL1, PHF20L1, KDM5D, SLC16A12, GTF3C2, FUNDC2, CTPS2, CHODL, MINDY2, MICOS10, TSPAN12, SECISBP2L, ARPC3, TBC1D19, GASK1B, ANAPC16, VPS35, CCSER1,
RENBP, CCDC141, PRMT1, MYOM1, PRKG1, CDH10, FBXO11, SRPK2, SDCBP, CRIM1, SULF2, DENND2C, NONO, HADHB, MOSPD1, GREM1, CHMP2B, KDELR3, NAALAD2, GNG8, NNAT, SUB1, USP15, PPIL4, HSPB1,
RAB5A, SS18, NBEA, RSPO3, RNF128, RABL6, PXDN, P2RY14, TEAD2, CSRNP2, DNAJC8, PCMTD1, TBX20, FXR1, ASAP1, ZSWIM7, BNIP3L, PTPRM, QRICH1, CERS6, BIRC6, NPAS3, ATP6V0B, RAB38, VPS29

Decreased expression (300):
ADAM12 ANGPTL7 GSTO1 COL5A1 CCDC80 POSTN GLIS3 ITM2A NAP1L1 SPCS3 COL5A2 PKD2 SRSF3 PITPNB THBS2 FBN2 LBR LTV1 PGK1 SLC25A5 EMB CYB5B COL6A3 ARPC4 PBDC1
SLC30A7 ELOVL5 CARNMT1 XBP1 EIF3I COX5A ARHGAP29 PRKD1 RWDD4 FRMD6 IGFBP4 SRSF6 SREBF2 PEA15 GHITM TIMM23 PFAS UBA3 CXCL14 RGS19 SFRP2 COL6A1 SORCS2 SERPINF1 SCPEP1
TASP1 HOXD10 TCOF1 ECRG4 CCN3 ERI1 MTAP SEC63 PRELP LDHA TIMP3 HSP90B1 SURF4 RNF121 RASSF5 S100A4 WDR36 ARHGDIB DHX15 GPC1 SPP1 SNRPD1 RYK HS6ST1 TECR
SERPINB6 STRAP MEDAG SNRPF AKR1B1 SCARB1 SERPINE2 OAT CAV1 ARF6 MAGOH MSLN PLA2G7 PKM TMEM41B GPC4 TMEM237 ACAT2 CTSK ACADSB SHISA4 PCBP1 DBI COL6A2 RPL5
ACTN1 GJA1 EGFL6 ENPP1 PCDHB16 RPS25 IDI1 NQO1 COCH TMEM70 ZSWIM6 DAZAP2 IMMT DPT RBMS1 FADS2 LGALS3 RHBDD1 SDC1 PAFAH1B2 CCN5 SCD HAX1 LCLAT1 NAALADL2
ZBTB11 JCAD INSIG2 EDEM1 NME2 UGDH VGLL3 RAD23B CYP51A1 CRABP1 ELK3 TMED10 CIAO2A JAK1 FARP2 BZW2 NDUFAF4 HSD17B12 HDLBP ATP11B EIF5A SERPINH1 SET ELAVL2 BICC1
RSL1D1 KPNB1 LUM RELL1 EIF2B3 HSPB8 LOXL1 STING1 DNAJA1 CNIH1 ILKAP LMAN2 OLFML3 MID1IP1 TUBB TMEM126A DCLK1 SLC71A1 MAN2A1 CCT6A SEC13 CLCN5 ECM1 HSPA5 SLC2A1
LAYN TM7SF2 MEOX2 ENAH CRABP2 PLA2G4A HAS2 PCBP2 LARS1 OXSR1 IFT54 RPL7 NT5E SLC30A4 AASDHPPT NT5DC3 C6orf62 IL33R HSPD1 HNRNPAB TCEA1 SLC24A3 YWHAQ IARS1 COL3A1
BCL2L13 PHETA2 KLHDC8A PROS1 LACTB2 STIP1 KRTCAP2 DDAH1 FAT4 DACH2 GREM2 TRIM16 IVNS1ABP PDPN FCF1 IFFO2 FXYD6 GOT1 C1QBP SOD3 PDGFRA RCAN2 EIF3M NOC4L BCAT1
SPOP ARFGEF1 PAK1IP1 PCNA RARS1 TENT2 SYNGR2 ETFA KPNA2 PTEN FAM91A1 ALX1 RPL10A ST8SIA2 TMX1 TMEFF1 PRKCA TMCO1 PITPNA TMED2 CMPK1 TAF5L UBE2L3 HOXD9 FAM185A
NUP37 RCC2 SNX7 RPLP0 RPL31 ERG28 SNX9 ERH PGRMC1 HSPB6 IPO7 DERL1 NOL8 PTRH2 GNG12 KPNA4 THBS1 ZNF180 ADIPOR1 INSIG1 TBX18 THBS4 DIMT1 NABP1 ALG10
STK24 CALR OXNAD1 NIPAL1 RPL15 EFR3A FSAF1 PSMD4 CSE1L FMOD CASK HNRNPC TGFB2 SLC35E1 HMOX1 APBB2 LRRC59 PDCD6 AHCY SGPP1 PARVA STT3B FAF2 PLAC8 CNOT9

Gene list: IRAK4_defectivemutant_200_GSE6789
Study: GSE6789
Link: http://www.ncbi.nlm.nih.gov/geo/query/acc.cgi?acc=GSE6789
